Organism: Homo sapiens
Source: Harmonizome dataset Tahoe Therapeutics Tahoe 100M Perturbation Atlas
Set type: drug perturbation
Association: gene-drug perturbation associations by differential expression of gene following drug perturbation
Measurement: gene expression by RNA-seq

Increased expression (100):
- SLC6A6 (solute carrier family 6 member 6)
- VGF (VGF nerve growth factor inducible)
- SEPTIN9 (septin 9)
- TRPA1 (transient receptor potential cation channel subfamily A member 1)
- CCDC200 (coiled-coil domain containing 200)
- COL18A1 (collagen type XVIII alpha 1 chain)
- MEF2A (myocyte enhancer factor 2A)
- FAM13A (family with sequence similarity 13 member A)
- FHIP1A (FHF complex subunit HOOK interacting protein 1A)
- ACSL3 (acyl-CoA synthetase long chain family member 3)
- RPL3 (ribosomal protein L3)
- RPTOR (regulatory associated protein of MTOR complex 1)
- PSD3 (pleckstrin and Sec7 domain containing 3)
- PLEC (plectin)
- ASAP1 (ArfGAP with SH3 domain, ankyrin repeat and PH domain 1)
- ESYT2 (extended synaptotagmin 2)
- SERPINE1 (serpin family E member 1)
- ELL2 (elongation factor for RNA polymerase II 2)
- IGSF9B (immunoglobulin superfamily member 9B)
- PNPT1 (polyribonucleotide nucleotidyltransferase 1)
- IGF1R (insulin like growth factor 1 receptor)
- ERRFI1 (ERBB receptor feedback inhibitor 1)
- RNF150 (ring finger protein 150)
- TTC17 (tetratricopeptide repeat domain 17)
- GGA2 (golgi associated, gamma adaptin ear containing, ARF binding protein 2)
- KIRREL1 (kirre like nephrin family adhesion molecule 1)
- CDPF1 (cysteine rich DPF motif domain containing 1)
- MON2 (MON2 regulator of endosome-to-Golgi trafficking)
- B3GALT1 (beta-1,3-galactosyltransferase 1)
- NSD3 (nuclear receptor binding SET domain protein 3)
- GRIK5 (glutamate ionotropic receptor kainate type subunit 5)
- NUP58 (nucleoporin 58)
- CABIN1 (calcineurin binding protein 1)
- MARCHF6 (membrane associated ring-CH-type finger 6)
- ZNF395 (zinc finger protein 395)
- SSBP3 (single stranded DNA binding protein 3)
- MDGA2 (MAM domain containing glycosylphosphatidylinositol anchor 2)
- CCP110 (centriolar coiled-coil protein 110)
- H2AC6 (H2A clustered histone 6)
- ST3GAL4 (ST3 beta-galactoside alpha-2,3-sialyltransferase 4)
- LMO7 (LIM domain 7)
- FRMD6 (FERM domain containing 6)
- SAMD5 (sterile alpha motif domain containing 5)
- HMGCS1 (3-hydroxy-3-methylglutaryl-CoA synthase 1)
- SOX5 (SRY-box transcription factor 5)
- ADAM12 (ADAM metallopeptidase domain 12)
- SLC35F3 (solute carrier family 35 member F3)
- PDGFRB (platelet derived growth factor receptor beta)
- PTBP3 (polypyrimidine tract binding protein 3)
- SEC24D (SEC24 homolog D, COPII component)
- OXR1 (oxidation resistance 1)
- PPP4R3A (protein phosphatase 4 regulatory subunit 3A)
- HDAC5 (histone deacetylase 5)
- KDM2A (lysine demethylase 2A)
- CD46 (CD46 molecule)
- TBC1D4 (TBC1 domain family member 4)
- HPS3 (HPS3 biogenesis of lysosomal organelles complex 2 subunit 1)
- ANGPT1 (angiopoietin 1)
- ADARB1 (adenosine deaminase RNA specific B1)
- ATP13A3 (ATPase 13A3)
- SAV1 (salvador family WW domain containing protein 1)
- TIMP3 (TIMP metallopeptidase inhibitor 3)
- BLTP1 (bridge-like lipid transfer protein family member 1)
- PPP1CB (protein phosphatase 1 catalytic subunit beta)
- ZNF721 (zinc finger protein 721)
- PATJ (PATJ crumbs cell polarity complex component)
- PAQR5 (progestin and adipoQ receptor family member 5)
- NBPF15 (NBPF member 15)
- RLIM (ring finger protein, LIM domain interacting)
- PPARG (peroxisome proliferator activated receptor gamma)
- HEATR1 (HEAT repeat containing 1)
- FRAS1 (Fraser extracellular matrix complex subunit 1)
- PXK (PX domain containing serine/threonine kinase like)
- LAPTM4B (lysosomal protein transmembrane 4 beta)
- KCNMA1 (potassium calcium-activated channel subfamily M alpha 1)
- SLC39A14 (solute carrier family 39 member 14)
- ANXA1 (annexin A1)
- MCMBP (minichromosome maintenance complex binding protein)
- PALS1 (protein associated with LIN7 1, MAGUK p55 family member)
- HEY1 (hes related family bHLH transcription factor with YRPW motif 1)
- CPE (carboxypeptidase E)
- CD164 (CD164 molecule)
- EWSR1 (EWS RNA binding protein 1)
- SSBP4 (single stranded DNA binding protein 4)
- IPMK (inositol polyphosphate multikinase)
- CEP44 (centrosomal protein 44)
- ASPSCR1 (ASPSCR1 tether for SLC2A4, UBX domain containing)
- PTPRM (protein tyrosine phosphatase receptor type M)
- ABTB2 (ankyrin repeat and BTB domain containing 2)
- CASC3 (CASC3 exon junction complex subunit)
- PDS5B (PDS5 cohesin associated factor B)
- FBXO33 (F-box protein 33)
- BMPR1B (bone morphogenetic protein receptor type 1B)
- ZMIZ1 (zinc finger MIZ-type containing 1)
- FAM168A (family with sequence similarity 168 member A)
- PTPRN2 (protein tyrosine phosphatase receptor type N2)
- PPRC1 (PPARG related coactivator 1)
- OTULINL (OTU deubiquitinase with linear linkage specificity like)
- ZNF266 (zinc finger protein 266)
- RASSF8 (Ras association domain family member 8)

Decreased expression (100):
DDX1, GAPDH, VIM, PTMA, RPL23, IGF2, HSP90AB1, RPS27A, RPL19, TMSB10, SYT1, PABPC1, EEF2, AHNAK, COL1A1, RPS6, TLE4, NPM1, UBC, PCBP2, DSCAM, LPIN1, RPS12, RPL37A, HSP90AA1,
PRRC2C, NUCKS1, RPL34, RPS3, PLAT, ACTG1, EIF1, COL3A1, PKM, VMP1, DST, TPT1, NFAT5, RPLP1, MYCN, LGR5, ENO1, HSP90B1, B2M, HMGB2, ZNF292, EIF4A1, SET, EIF3A, P4HB,
NAP1L1, POTEF, PRKCA, RPL26, FTL, DNAJC5, RPS27, ARID4B, TCF7L2, LUC7L3, RPS24, PGK1, NRP1, CTNNB1, EEF1G, ASH1L, RPS29, RPL12, MED13, BPTF, RPL32, IFI16, OGA, RPL31, CANX,
ZSWIM6, MAP1B, PNISR, SRRM2, RPS8, ARL6IP1, GNAS, HIF1A, NAMPT, TRIO, NME2, AOPEP, ZFC3H1, RPS17, RPL35A, HNRNPC, MED13L, RPL7A, CSNK1A1, TRIB2, HNRNPA2B1, RSF1, SETD5, S100A9, ANXA2

Set: Nevirapine_CHP-212
Nevirapine perturbation in CHP-212 cell line (Tahoe Therapeutics)
